FBXL5
Homo sapiens, Harmonizome dataset LINCS L1000 CMAP CRISPR Knockout Consensus Signatures

F-box and leucine-rich repeat protein 5. This gene encodes a member of the F-box protein family which is characterized by an approximately 40 amino acid motif, the F-box. The F-box proteins constitute one of the four subunits of ubiquitin protein ligase complex called SCFs (SKP1-cullin-F-box), which function in phosphorylation-dependent ubiquitination. The F-box proteins are divided into 3 classes: Fbws containing WD-40 domains, Fbls containing leucine-rich repeats, and Fbxs containing either different protein-protein interaction modules or no recognizable motifs. The protein encoded by this gene belongs to the Fbls class and, in addition to an F-box, contains several tandem leucine-rich repeats. Alternatively spliced transcript variants have been described for this locus. [provided by RefSeq, Aug 2010] (NCBI Entrez Gene Database, 26234)

Link: https://ncbi.nlm.nih.gov/gene/26234
Set type: gene perturbation
Association: gene-gene associations by differential expression of gene A following perturbation of gene B
Measurement: gene expression by L1000 assay

Increased expression (249):
LSM5, RNASE1, ESR1, SPON2, TSPYL5, STK10, BASP1, AKR1C3, TACSTD2, EIF5A, TFF3, ADIRF, CDH1, UCP2, GJA1, CD36, LGALS1, SCUBE2, PRAME, FBP1, CCP110, DCN, IGFBP4, EPHX1, IGFBP2,
CASP10, FBXO21, CTSH, HPGD, CA2, DHRS2, CXCL14, CDKN1C, ESRP1, TXNDC9, IGF1, TNNT1, AP2S1, ENOPH1, CILP, DLK1, CAPG, WLS, HSPA2, SUPV3L1, SFRP4, CHN2, SERINC5, SPINT2, IL6,
LSP1, ISLR, TUBB2A, GSTP1, TM7SF2, SST, PLS3, RAMP1, REG1A, UGDH, WFDC2, TARP, MBL2, LYZ, CCNB1, GNLY, UPP1, MFAP3L, THBS1, COL6A2, RUNX3, PITPNC1, WASL, TYROBP, CTSK,
COX7B, PDGFRL, TMEM176B, PID1, GREB1, CRABP2, TRIB2, CACNA2D2, SLC7A8, GREM1, ACP5, GSTM3, CYP4B1, TGFBI, EPCAM, IFI6, SORD, SGK1, ALCAM, HCK, OLFM4, TBX3, QPCT, MFAP2, NAT1,
GPNMB, PFDN4, MYO1D, BEX3, CNTN1, TBC1D9, EIF3G, ANKS1A, POLR1D, PDZD8, TP63, FBN2, REG3A, TPBG, PLEK, SLC7A5, ELAPOR1, SEC61G, PTGS2, TRIM8, MSMB, NAV2, RASIP1, FCER1G, CYP2B6,
APOC1, MAD1L1, PLA1A, PLXNC1, COMP, H2BC5, REG1B, S100A6, ATP2A3, HLA-DPA1, BCL3, CYBB, TTC39A, PIR, COPS7A, MYO1B, IL1R1, COL18A1, S100A4, SNRPD2, RYBP, HERPUD1, PLD3, LTBP4, CYBA,
KLK11, DNAJB6, CADM1, CCR7, RAP1GAP2, TLE1, EMP2, NPC2, GAS6, SLC25A46, FIS1, COXFA4, UGT2B15, PDGFRA, ATG2A, EVA1B, MYCL, AQP9, SIGIRR, NEFH, RAP1GDS1, FAM234B, GNG11, SLCO1B3, LGR5,
CDH11, ESYT1, TMEM176A, AP1G2, CASP1, PPFIBP2, LUM, CDKN2C, SIKE1, SPINK4, CLDN3, CYB5R1, MATN2, PLAT, LEFTY1, GATA3, THY1, MECOM, S100A11, ASNS, ITGAM, CHAC1, CD209, STC1, CTSW,
PSAT1, DMBT1, NXN, NFE2L2, ALDH1A2, DAAM2, ACSM3, BAD, SERPINF1, FCN1, GLUD1, ADAP2, SEMA4C, HMG20B, PLAU, HSD17B6, IRS1, DIO1, OLFML3, GULP1, RPS17, FSCN1, NCOR2, ABCC5, HSD11B1,
BZW2, TWIST1, IRF6, TPPP3, CGA, PTGIS, SC5D, POLR2A, LPCAT1, CD83, PLA2G2A, HABP2, ADH5, FTL, COX7A1, MLPH, C4BPA, AZGP1, PDE8A, OLA1, NKG7, STK3, FLNC, PLAAT3

Decreased expression (250):
PCNA, CHEK1, SLC26A2, F3, CP, SORBS1, SOX9, CHPT1, CAMK2N1, ID1, CHI3L2, POSTN, PDZD2, S100A7, SNAP25, ID3, MGP, ANGPT1, LTF, SLPI, PNMA2, ACTA2, CRISP3, TRIM14, PAX6,
SLC2A5, IKBKE, LMO3, TYMS, PIP5K1B, FHL1, PBX3, SNRPB, E2F2, PLCB4, ELP1, EIF5, BBOX1, TMX4, HP, C3, FABP7, GPX3, GPM6A, TMEM230, IFI44L, AFP, KCNJ16, PI3, KRT23,
SIRT3, SOX11, PITX1, MEIS1, PRNP, CD59, INAVA, FGG, TRPS1, FERMT1, CEACAM1, TRIB3, RPS4Y1, RGCC, PDGFC, GAP43, RAB14, SLC1A1, SPARC, ELANE, GSPT2, TASP1, EREG, ABCC3, TSEN2,
MCM10, GBP2, CEACAM5, PCDH9, HMGCS1, ATP1A1, OAS1, UBE2L6, ADORA2B, NVL, PCDHGA3, PRKCA, ALOX5AP, NREP, TBC1D1, NOP56, SNHG14, OPN3, CRNKL1, KRT15, TIMP4, MS4A3, CHRDL1, COG7, ZNF189,
PADI2, FGB, CRYAB, ARHGEF6, ESF1, AGT, WEE1, COL1A2, PRTN3, IL17RB, DMD, DTNA, RARRES1, COCH, DONSON, SELENOP, ORM1, TNC, IGLL1, BMP2, ZBED8, USP6NL, SCEL, CES1, DCUN1D4,
FANCL, MPO, POLR2D, SMC2, CLDN10, CXCL11, GNA11, TIA1, SOBP, GSDME, MGAM, TRPC1, MSL1, PDE4B, KIF1B, EFEMP1, SNX5, PTPRA, SERPINA3, SMCHD1, ZBTB16, FGA, AZU1, KIF15, SLC16A4,
ALDH1A3, DOCK4, ATP1A2, GALNT14, SLC1A3, SYNM, BLM, FMO2, ST6GAL1, FAM216A, CLEC5A, SPOCK2, PYGB, TMEFF1, RGS20, ZNF711, LAMA4, CA12, C9orf40, DHFR, IARS2, MAOB, SEMA3A, POLE2, HMGB2,
UBE2J1, IFI35, ACE2, ITGAV, MKKS, IL1RAP, FKTN, DERA, MCM4, RHCG, TBC1D31, SERPINB2, PCDHGC3, MAB21L4, MEIS2, SQLE, HOXB2, PCOLCE2, TNIK, GFAP, CDS2, EMP1, PANK2, ELP4, GAPDH,
CEACAM7, GLRB, NDC80, EHBP1, KIF18A, KBTBD11, PRSS21, PSCA, EXOC5, HACD1, ARHGDIB, MCM6, SLC22A4, KIF20A, ASPH, CCNA2, DSN1, ARHGAP12, CEACAM6, GRK5, TOR1AIP1, SETBP1, ZNF271P, TCF4, ZBED2,
FNDC3B, ATP9A, ZNF91, AUH, B4GALT6, DPM3, SEC14L1, NLGN1, SCRG1, C11orf71, PHYH, CHD9, OSGEPL1, CORO2B, ARPC5, NNT, ATAD2, MCM2, TRIM22, PCLAF, SNRPB2, BAALC, APOB, ABITRAM, SRPX
